Gene set: CRCGN015_MCF10A.TP53.M_24H:L08
Species: Homo sapiens
Database: Harmonizome dataset Carcinogenome Chemical Perturbation Carcinogenicity Signatures
Description: iq 31.94 um perturbation at 24 h in MCF10A.TP53.M (Carcinogenome)
Set type: small molecule perturbation
Association: gene-small molecule perturbation associations by differential expression of gene following small molecule perturbation
Measurement: gene expression by L1000 assay

Increased expression (40):
ST6GALNAC2, SNAP25, MCOLN1, CXCR4, SYN1, SNPH, CANT1, PNPLA6, TPPP, COPS7A, TCFL5, SV2B, AGR2, ZNF358, ZNF574, ATP1A3, STMN2, CENPE, NSG2, CASP10, CCDC85B, PSMD3, RNPS1, CD180, SNAP91,
CALCB, SNAPC2, HMX1, PCSK2, TNFRSF1B, VPS37B, BLMH, HDAC7, RUNDC3A, NMNAT2, CLDN1, HS3ST2, DOLK, LAX1, KCNA3

Decreased expression (13):
SGK1, NUSAP1, RAB11FIP2, REXO2, CD81, ANKRD10, RNF139, TAF7L, ELL3, EYA4, MARK1, CDKL1, EHD4
